Set: LY-2584702 (tosylate salt)_BT-474
Species: Homo sapiens
Database: Harmonizome dataset Tahoe Therapeutics Tahoe 100M Perturbation Atlas
Description: LY-2584702 (tosylate salt) perturbation in BT-474 cell line (Tahoe Therapeutics)
Set type: drug perturbation
Association: gene-drug perturbation associations by differential expression of gene following drug perturbation
Measurement: gene expression by RNA-seq

Increased expression (100):
- HSP90AA1 (heat shock protein 90 alpha family class A member 1)
- PABPC1 (poly(A) binding protein cytoplasmic 1)
- YWHAB (tyrosine 3-monooxygenase/tryptophan 5-monooxygenase activation protein beta)
- TNFAIP3 (TNF alpha induced protein 3)
- SERPINA3 (serpin family A member 3)
- CLTC (clathrin heavy chain)
- LOC102724023 (glutamine amidotransferase class 1 domain containing 3B)
- ITCH (itchy E3 ubiquitin protein ligase)
- GAPDH (glyceraldehyde-3-phosphate dehydrogenase)
- NEDD4L (NEDD4 like E3 ubiquitin protein ligase)
- ALCAM (activated leukocyte cell adhesion molecule)
- DUSP16 (dual specificity phosphatase 16)
- HSP90AB1 (heat shock protein 90 alpha family class B member 1)
- EXT1 (exostosin glycosyltransferase 1)
- FTH1 (ferritin heavy chain 1)
- CLEC2D (C-type lectin domain family 2 member D)
- PRRC2C (proline rich coiled-coil 2C)
- CATSPERB (catsper channel auxiliary subunit beta)
- VMP1 (vacuole membrane protein 1)
- ERBB2 (erb-b2 receptor tyrosine kinase 2)
- CDK12 (cyclin dependent kinase 12)
- FBXL20 (F-box and leucine rich repeat protein 20)
- LDHA (lactate dehydrogenase A)
- ITGA2 (integrin subunit alpha 2)
- MYO10 (myosin X)
- FNDC3A (fibronectin type III domain containing 3A)
- KTN1 (kinectin 1)
- CCNI (cyclin I)
- KMT2C (lysine methyltransferase 2C)
- ST3GAL1 (ST3 beta-galactoside alpha-2,3-sialyltransferase 1)
- ATP8B1 (ATPase phospholipid transporting 8B1)
- TBC1D8 (TBC1 domain family member 8)
- SERINC3 (serine incorporator 3)
- RARRES1 (retinoic acid receptor responder 1)
- NRIP1 (nuclear receptor interacting protein 1)
- ANKRD12 (ankyrin repeat domain 12)
- BPTF (bromodomain PHD finger transcription factor)
- RAB22A (RAB22A, member RAS oncogene family)
- EIF4G2 (eukaryotic translation initiation factor 4 gamma 2)
- ELF3 (E74 like ETS transcription factor 3)
- MBD4 (methyl-CpG binding domain 4, DNA glycosylase)
- TIPARP (TCDD inducible poly(ADP-ribose) polymerase)
- CTNNA1 (catenin alpha 1)
- STRN3 (striatin 3)
- NFKBIA (NFKB inhibitor alpha)
- UBC (ubiquitin C)
- NF1 (neurofibromin 1)
- RNF19A (ring finger protein 19A, RBR E3 ubiquitin protein ligase)
- NCOA6 (nuclear receptor coactivator 6)
- MED13L (mediator complex subunit 13L)
- SETD5 (SET domain containing 5)
- ATP1B1 (ATPase Na+/K+ transporting subunit beta 1)
- CXCL8 (C-X-C motif chemokine ligand 8)
- CCNL1 (cyclin L1)
- NFKB1 (nuclear factor kappa B subunit 1)
- HSPD1 (heat shock protein family D (Hsp60) member 1)
- KIAA1217 (KIAA1217)
- STAT1 (signal transducer and activator of transcription 1)
- SRRM2 (serine/arginine repetitive matrix 2)
- SEMA3C (semaphorin 3C)
- RAB7A (RAB7A, member RAS oncogene family)
- RPS6KA3 (ribosomal protein S6 kinase A3)
- VAV3 (vav guanine nucleotide exchange factor 3)
- PAWR (pro-apoptotic WT1 regulator)
- ATP2B1 (ATPase plasma membrane Ca2+ transporting 1)
- ASPH (aspartate beta-hydroxylase)
- PTK2 (protein tyrosine kinase 2)
- DSTN (destrin, actin depolymerizing factor)
- SEPTIN9 (septin 9)
- CREB5 (cAMP responsive element binding protein 5)
- CSDE1 (cold shock domain containing E1)
- KMT2E (lysine methyltransferase 2E (inactive))
- LRRFIP1 (LRR binding FLII interacting protein 1)
- IGFBP5 (insulin like growth factor binding protein 5)
- RICTOR (RPTOR independent companion of MTOR complex 2)
- CEMIP (cell migration inducing hyaluronidase 1)
- DYNLRB1 (dynein light chain roadblock-type 1)
- SET (SET nuclear proto-oncogene)
- ABCC3 (ATP binding cassette subfamily C member 3)
- ZNF292 (zinc finger protein 292)
- ACSL3 (acyl-CoA synthetase long chain family member 3)
- KDM2A (lysine demethylase 2A)
- PSMB3 (proteasome 20S subunit beta 3)
- B2M (beta-2-microglobulin)
- SERF2 (small EDRK-rich factor 2)
- ASCC3 (activating signal cointegrator 1 complex subunit 3)
- PRPF40A (pre-mRNA processing factor 40A)
- ARIH1 (ariadne RBR E3 ubiquitin protein ligase 1)
- ENAH (ENAH actin regulator)
- PARP14 (poly(ADP-ribose) polymerase family member 14)
- TRIP12 (thyroid hormone receptor interactor 12)
- CSNK1A1 (casein kinase 1 alpha 1)
- PIK3R3 (phosphoinositide-3-kinase regulatory subunit 3)
- SLC38A1 (solute carrier family 38 member 1)
- EIF2AK2 (eukaryotic translation initiation factor 2 alpha kinase 2)
- ABTB2 (ankyrin repeat and BTB domain containing 2)
- JMJD1C (jumonji domain containing 1C)
- PSMD3 (proteasome 26S subunit, non-ATPase 3)
- RIMS2 (regulating synaptic membrane exocytosis 2)
- ICAM1 (intercellular adhesion molecule 1)

Decreased expression (100):
- SCD (stearoyl-CoA desaturase)
- RPL37A (ribosomal protein L37a)
- RPS29 (ribosomal protein S29)
- TPT1 (tumor protein, translationally-controlled 1)
- RPL23 (ribosomal protein L23)
- RPL31 (ribosomal protein L31)
- RPL36 (ribosomal protein L36)
- RPL35A (ribosomal protein L35a)
- RPL9 (ribosomal protein L9)
- RPS17 (ribosomal protein S17)
- ACSS2 (acyl-CoA synthetase short chain family member 2)
- RPLP2 (ribosomal protein lateral stalk subunit P2)
- RPS12 (ribosomal protein S12)
- NDRG1 (N-myc downstream regulated 1)
- RPL28 (ribosomal protein L28)
- UQCRB (ubiquinol-cytochrome c reductase binding protein)
- NABP1 (nucleic acid binding protein 1)
- RPS27A (ribosomal protein S27a)
- RPS13 (ribosomal protein S13)
- RPS23 (ribosomal protein S23)
- RPS6 (ribosomal protein S6)
- RPS21 (ribosomal protein S21)
- RPS11 (ribosomal protein S11)
- RPL12 (ribosomal protein L12)
- WSB1 (WD repeat and SOCS box containing 1)
- RPS15 (ribosomal protein S15)
- FASN (fatty acid synthase)
- RPL35 (ribosomal protein L35)
- RPS25 (ribosomal protein S25)
- MMP24OS (MMP24 opposite strand)
- RPL13A (ribosomal protein L13a)
- HMGCS1 (3-hydroxy-3-methylglutaryl-CoA synthase 1)
- RPS10 (ribosomal protein S10)
- TMSB10 (thymosin beta 10)
- RPL26 (ribosomal protein L26)
- RPL38 (ribosomal protein L38)
- RPL7A (ribosomal protein L7a)
- PRR11 (proline rich 11)
- S100P (S100 calcium binding protein P)
- RPS14 (ribosomal protein S14)
- ACTG1 (actin gamma 1)
- RPS19 (ribosomal protein S19)
- ATAD2 (ATPase family AAA domain containing 2)
- PRELID2 (PRELI domain containing 2)
- RPS8 (ribosomal protein S8)
- RPL36A (ribosomal protein L36a)
- ARHGEF10 (Rho guanine nucleotide exchange factor 10)
- TUBB4B (tubulin beta 4B class IVb)
- TRMT112 (tRNA methyltransferase activator subunit 11-2)
- KRT86 (keratin 86)
- EEF1D (eukaryotic translation elongation factor 1 delta)
- EZH2 (enhancer of zeste 2 polycomb repressive complex 2 subunit)
- PACSIN2 (protein kinase C and casein kinase substrate in neurons 2)
- VCL (vinculin)
- ATF4 (activating transcription factor 4)
- SLC25A5 (solute carrier family 25 member 5)
- PLSCR2 (phospholipid scramblase 2)
- ENO2 (enolase 2)
- RPS24 (ribosomal protein S24)
- GRB10 (growth factor receptor bound protein 10)
- RPS27 (ribosomal protein S27)
- S100A11 (S100 calcium binding protein A11)
- RPL8 (ribosomal protein L8)
- HLA-B (major histocompatibility complex, class I, B)
- FDFT1 (farnesyl-diphosphate farnesyltransferase 1)
- LASP1 (LIM and SH3 protein 1)
- GDF5 (growth differentiation factor 5)
- ANLN (anillin, actin binding protein)
- ISG15 (ISG15 ubiquitin like modifier)
- NPC2 (NPC intracellular cholesterol transporter 2)
- COXFA4 (cytochrome c oxidase associated subunit FA4)
- ACSL1 (acyl-CoA synthetase long chain family member 1)
- PABPC1L (poly(A) binding protein cytoplasmic 1 like)
- GMDS (GDP-mannose 4,6-dehydratase)
- MAP4 (microtubule associated protein 4)
- SLC38A2 (solute carrier family 38 member 2)
- COX4I1 (cytochrome c oxidase subunit 4I1)
- KDM4B (lysine demethylase 4B)
- SRSF9 (serine and arginine rich splicing factor 9)
- COX5A (cytochrome c oxidase subunit 5A)
- IER5 (immediate early response 5)
- DENND1A (DENN domain containing 1A)
- LLGL2 (LLGL scribble cell polarity complex component 2)
- RAD51B (RAD51 paralog B)
- NCAPG2 (non-SMC condensin II complex subunit G2)
- MROH1 (maestro heat like repeat family member 1)
- MYO19 (myosin XIX)
- ECT2 (epithelial cell transforming 2)
- HNRNPH1 (heterogeneous nuclear ribonucleoprotein H1)
- PHLPP1 (PH domain and leucine rich repeat protein phosphatase 1)
- FLNB (filamin B)
- COX17 (cytochrome c oxidase copper chaperone COX17)
- EPPK1 (epiplakin 1)
- RPL5 (ribosomal protein L5)
- PILRA (paired immunoglobin like type 2 receptor alpha)
- CLMN (calmin)
- SLC16A3 (solute carrier family 16 member 3)
- ATP1B3 (ATPase Na+/K+ transporting subunit beta 3)
- AHNAK (AHNAK nucleoprotein)
- FOXK2 (forkhead box K2)
